Organism: Homo sapiens
Source: Enrichr library RNAseq Automatic GEO Signatures Human
Set type: genes differentially expressed between conditions of a GEO RNA-seq study

Up-regulated or higher (250):
COL22A1, COL5A1, SBK1, SERTM1, PCYT1B, SMO, ADGRB3, ROR2, NAALAD2, ADGRG2, IGDCC3, DCHS1, SORCS2, THY1, CRISPLD1, TOP2A, CERCAM, MEST, SATB1, GPRC5B, SLC8A1, CDK6, SGCD, NPAS3, COL3A1,
KCNIP1, IGDCC4, EDIL3, RRP7BP, PDE3A, CRISPLD2, SLC27A6, ABCB4, AC240274.1, MEIS3, TSPAN13, SPMIP5, DBN1, COL6A1, COL11A1, SLC18A2, NREP, TENM4, GPX8, ROBO2, HDC, SCUBE3, RP11-488L18.4, AR, HMCN1,
TMTC2, ARMH4, MARVELD1, SPOCK3, SYT9, C3orf70, KCNN2, FNDC1, JPH3, RGS6, FXYD6, GALNT5, SP5, GASK1B, RYR3, SOSTDC1, PCDHB7, EPHB6, IGF2BP2, VASH2, RGMA, EFEMP1, LAMC1, TGFB2, FBLN5,
ANKRD50, CBX2, RAB3B, SLIT2, UBE2QL1, TMEFF1, COL14A1, SERTAD4, FRZB, COL1A1, ITGA5, SHROOM4, WIF1, PTPRD, FMNL2, NKD2, COL6A2, RET, KCNH5, CACHD1, PRSS23, PDE5A, ZNF711, THBS2, ADAMTS12,
PCDH17, CFI, THSD4, HIP1, PDE3B, MDK, PTGER3, GJC1, DACH1, ADAMTS3, COL5A2, SUSD1, FMNL3, GSG1L, LPAR1, EPHA3, EMILIN1, ANK3, ZMAT4, ERLIN1, TRO, EPHB2, COL2A1, RHOJ, TMPO,
FREM1, ADGRL3, TMEM119, FBN1, MMP2, MACROH2A2, TMEM132D, POSTN, LTBP1, MFAP2, GFRA1, F2R, SLC5A1, FN1, CSPG4, VWC2, VANGL1, CDH3, CBLB, GPR153, COL9A1, CHRNA2, PODN, FRMD4A, PROS1,
LRRTM4, ENPEP, ARHGAP28, RFTN1, FAT4, GALNT16, GFRA2, CREB3L1, FBN2, SDK1, ADAMTS9, PPP2R3B, BMP1, MMP16, HDAC9, CHST2, ADAMTS7, FZD10, TTYH3, GALNT7, FRAS1, SMCO3, FYN, MSI1, KERA,
CENPV, PCP4, MKI67, DKK2, EDNRB, RASL11A, CD276, LPAR2, PXDN, TNFAIP8, BACE2, PTPRG, BCAT1, ADAMTS14, TNN, COL26A1, IGF2BP1, ANXA3, PDE10A, SEMA3A, ADAM33, TSPAN11, PROM1, JAM2, SAMD5,
LRRC4B, CLEC14A, PRSS35, TIA1, PLXNC1, PSAT1, PLCB1, EGFL6, SNCAIP, CORO2B, CACNA1G, NCOA5, ADGRA2, ADAMTSL1, PEAR1, SH3PXD2A, LOX, FLRT2, IGF1, AEBP1, ZNF469, TEK, DENND2A, P3H1, DMD,
RASL11B, ROR1, FZD7, STMN1, ADAMTS2, NID2, SERPINH1, EDNRA, ALPK3, MFAP4, CPXM1, SLC40A1, SLC35F1, SRPX, SHROOM3, COL1A2, COL4A2, VASH1, PHGDH, PRRG3, CEP78, PTGIS, IL17RD, KCNIP4, FOCAD

Down-regulated or lower (250):
ABI3BP, ACER3, ACY1, ADCYAP1R1, AHCYL1, AK1, AK4, AKR1C1, AKR1C2, AKR1C3, ALDOA, ALDOC, AMIGO2, ANKRD9, APOD, APOL1, ARHGAP26, ARHGDIB, ARHGEF16, ASPNAT, ATP1A1, ATP1B1, ATP6V1A, B3GNT7, BAG1,
BCL3, BCL6, BHLHE40, BNIP3, BSN, CA10, CA3, CALCOCO2, CBX7, CCK, CCN4, CCNL1, CD83, CDK18, CDKN1A, CEBPD, CELF5, CEND1, CHCHD10, CHP1, CIMAP3, CLTB, CLYBL, COL8A1, COLGALT2,
COX6B2, COX7A1, CPNE2, CSF1, CSRNP1, CYCS, CYGB, CYP4V2, CYYR1, DDB1, DENND1C, DENND2D, DMTN, DNAJC6, DNM2, DUSP1, DUSP5, EGLN3, ELMO3, ENO1, ENO2, ENPP5, EPB41L1, ERO1A, ERRFI1,
ESRRA, ESRRG, ETFB, ETNPPL, ETS2, FAM162A, FASN, FBXO2, FGF11, FGF7, FKBP5, FLI1, GAS6, GBE1, GHITM, GLDC, GLIS1, GLUL, GNG4, GOT1, GPD1L, GPI, GPX3, GSN, GSTM3,
HAGH, HAGHL, HK1, HLA-C, HLF, HPCAL1, HSF4, HYAL1, ICAM1, IDH3A, IER3, INSIG1, IRF1, ITGA10, ITGA6, JUN, KAT2B, KCNC4, KCNJ4, KIF13B, KIFC3, KLF10, KLF9, KLHDC8A, LCNL1,
LDHA, LGALSL, LPIN1, MCHR1, MED12L, MGP, MICAL2, MSMP, MVP, MYO7A, MYOC, NCKIPSD, NDRG2, NECAB1, NEFH, NFASC, NFKBIA, NFKBIE, NPR3, NQO1, NR1D1, NR3C2, NRXN3, NUAK2, OAS1,
OGDHL, PAPPA, PARD6A, PCED1B, PCGF5, PDE4D, PDK1, PDK4, PDLIM1, PER1, PFKFB4, PGAM1, PGK1, PIGH, PIK3IP1, PKM, PLAAT3, PLCG2, PLK5, PNRC1, PPARGC1B, PRUNE2, PTGDS, RAB17, RAB29,
RAB3A, RAB43, RAP1GAP, REEP6, RETREG1, RGL3, RGS7BP, RILP, ROM1, RORC, RPRML, RRM2B, S100A4, S100A6, SAMD8, SAT1, SCD, SCNN1A, SDC4, SDHA, SELENOM, SEMA3E, SERGEF, SERPINF1, SETD3,
SHC4, SIGIRR, SLC16A12, SLC16A3, SLC20A2, SLC25A4, SLC3A2, SLC6A6, SLC6A8, SLC7A8, SLC8A3, SMIM3, SNX25, SORL1, SPAG4, SPECC1, SPOCK1, SPRYD3, SPTB, SREBF1, ST6GALNAC2, STK35, STXBP1, SYNGR3, SYT11,
SYTL1, TAC1, TAP1, TGFB1, TMBIM1, TMCO4, TMEM178A, TMT1A, TNFRSF10B, TNFRSF10D, TNFSF13, TOB1, TP53INP2, TRNP1, TSC22D3, TSPYL2, TUBA4A, VAMP8, VDR, VSIR, VWCE, WWC1, ZFAND5, ZFP36, ZMAT3

Gene list: Markers Fetal Adult Corneal GSE41616 1
Study: GSE41616
